Organism: Homo sapiens
Source: Harmonizome dataset Tahoe Therapeutics Tahoe 100M Perturbation Atlas
Set type: drug perturbation
Association: gene-drug perturbation associations by differential expression of gene following drug perturbation
Measurement: gene expression by RNA-seq

Increased expression (100):
- FAM13A (family with sequence similarity 13 member A)
- SOD2 (superoxide dismutase 2)
- GBE1 (1,4-alpha-glucan branching enzyme 1)
- ENO1 (enolase 1)
- GPRC5A (G protein-coupled receptor class C group 5 member A)
- RPS12 (ribosomal protein S12)
- PTPRR (protein tyrosine phosphatase receptor type R)
- KYNU (kynureninase)
- MYOF (myoferlin)
- RBMS3 (RNA binding motif single stranded interacting protein 3)
- IMMP2L (inner mitochondrial membrane peptidase subunit 2)
- ZNF292 (zinc finger protein 292)
- TRIO (trio Rho guanine nucleotide exchange factor)
- ZBTB20 (zinc finger and BTB domain containing 20)
- DDIT4 (DNA damage inducible transcript 4)
- OGA (O-GlcNAcase)
- PTGR1 (prostaglandin reductase 1)
- PNPT1 (polyribonucleotide nucleotidyltransferase 1)
- EXOC4 (exocyst complex component 4)
- PDK3 (pyruvate dehydrogenase kinase 3)
- HIF1A (hypoxia inducible factor 1 subunit alpha)
- B2M (beta-2-microglobulin)
- GALNT2 (polypeptide N-acetylgalactosaminyltransferase 2)
- EIF1 (eukaryotic translation initiation factor 1)
- GBP2 (guanylate binding protein 2)
- RARB (retinoic acid receptor beta)
- ADM (adrenomedullin)
- LIMCH1 (LIM and calponin homology domains 1)
- LRRFIP1 (LRR binding FLII interacting protein 1)
- MXI1 (MAX interactor 1, dimerization protein)
- NGLY1 (N-glycanase 1)
- IFIH1 (interferon induced with helicase C domain 1)
- USP34 (ubiquitin specific peptidase 34)
- RPS6 (ribosomal protein S6)
- TBC1D5 (TBC1 domain family member 5)
- DLG1 (discs large MAGUK scaffold protein 1)
- RPL37A (ribosomal protein L37a)
- JAK1 (Janus kinase 1)
- PLEKHA5 (pleckstrin homology domain containing A5)
- KDM3A (lysine demethylase 3A)
- CFB (complement factor B)
- ZNF638 (zinc finger protein 638)
- DIO2 (iodothyronine deiodinase 2)
- RPS8 (ribosomal protein S8)
- TXNRD1 (thioredoxin reductase 1)
- DPYSL3 (dihydropyrimidinase like 3)
- ITPR2 (inositol 1,4,5-trisphosphate receptor type 2)
- SPIDR (scaffold protein involved in DNA repair)
- RPL23 (ribosomal protein L23)
- RPS3 (ribosomal protein S3)
- LRMDA (leucine rich melanocyte differentiation associated)
- UGP2 (UDP-glucose pyrophosphorylase 2)
- REL (REL proto-oncogene, NF-kB subunit)
- PRELID2 (PRELI domain containing 2)
- IFIT2 (interferon induced protein with tetratricopeptide repeats 2)
- TAS2R14 (taste 2 receptor member 14)
- WTAP (WT1 associated protein)
- RAD51B (RAD51 paralog B)
- YEATS2 (YEATS domain containing 2)
- RPL34 (ribosomal protein L34)
- RNF213 (ring finger protein 213)
- NIPBL (NIPBL cohesin loading factor)
- FHIP1A (FHF complex subunit HOOK interacting protein 1A)
- UBR5 (ubiquitin protein ligase E3 component n-recognin 5)
- BHLHE40 (basic helix-loop-helix family member e40)
- CA12 (carbonic anhydrase 12)
- SLC41A2 (solute carrier family 41 member 2)
- PHF21A (PHD finger protein 21A)
- BNIP3 (BCL2 interacting protein 3)
- SAMD4A (sterile alpha motif domain containing 4A)
- ANK2 (ankyrin 2)
- FBXO32 (F-box protein 32)
- ARRDC3 (arrestin domain containing 3)
- HECTD1 (HECT domain E3 ubiquitin protein ligase 1)
- TMEM123 (transmembrane protein 123)
- TGFBI (transforming growth factor beta induced)
- TNFAIP2 (TNF alpha induced protein 2)
- RPL18 (ribosomal protein L18)
- RPL12 (ribosomal protein L12)
- BABAM2 (BRISC and BRCA1 A complex member 2)
- RPS2 (ribosomal protein S2)
- HSPD1 (heat shock protein family D (Hsp60) member 1)
- PTP4A2 (protein tyrosine phosphatase 4A2)
- RPS29 (ribosomal protein S29)
- EYA4 (EYA transcriptional coactivator and phosphatase 4)
- NBAS (NBAS subunit of NRZ tethering complex)
- BASP1 (brain abundant membrane attached signal protein 1)
- P4HA1 (prolyl 4-hydroxylase subunit alpha 1)
- HERC3 (HECT and RLD domain containing E3 ubiquitin protein ligase 3)
- PNISR (PNN interacting serine and arginine rich protein)
- COXFA4L3 (cytochrome c oxidase associated subunit FA4L3)
- BHLHE41 (basic helix-loop-helix family member e41)
- GYS1 (glycogen synthase 1)
- USP37 (ubiquitin specific peptidase 37)
- LIFR (LIF receptor subunit alpha)
- CRYBG3 (crystallin beta-gamma domain containing 3)
- MTHFD1L (methylenetetrahydrofolate dehydrogenase (NADP+ dependent) 1 like)
- ERO1A (endoplasmic reticulum oxidoreductase 1 alpha)
- SKAP2 (src kinase associated phosphoprotein 2)
- ANGPTL4 (angiopoietin like 4)

Decreased expression (100):
- CD44 (CD44 molecule (IN blood group))
- CXCL8 (C-X-C motif chemokine ligand 8)
- EFNA5 (ephrin A5)
- CD55 (CD55 molecule (Cromer blood group))
- FN1 (fibronectin 1)
- SERPINE1 (serpin family E member 1)
- HMGA2 (high mobility group AT-hook 2)
- VIM (vimentin)
- STC1 (stanniocalcin 1)
- ITGA2 (integrin subunit alpha 2)
- PTPN12 (protein tyrosine phosphatase non-receptor type 12)
- PDE4D (phosphodiesterase 4D)
- CDH13 (cadherin 13)
- PHLDA1 (pleckstrin homology like domain family A member 1)
- MAP4K4 (mitogen-activated protein kinase kinase kinase kinase 4)
- CAMK1D (calcium/calmodulin dependent protein kinase ID)
- LOX (lysyl oxidase)
- GRB10 (growth factor receptor bound protein 10)
- P4HB (prolyl 4-hydroxylase subunit beta)
- SRGAP1 (SLIT-ROBO Rho GTPase activating protein 1)
- AKAP13 (A-kinase anchoring protein 13)
- NAMPT (nicotinamide phosphoribosyltransferase)
- NRP1 (neuropilin 1)
- EGR1 (early growth response 1)
- APBB2 (amyloid beta precursor protein binding family B member 2)
- MAP1B (microtubule associated protein 1B)
- FTH1 (ferritin heavy chain 1)
- FNDC3B (fibronectin type III domain containing 3B)
- RAB27B (RAB27B, member RAS oncogene family)
- MSRB3 (methionine sulfoxide reductase B3)
- PITPNC1 (phosphatidylinositol transfer protein cytoplasmic 1)
- CDCP1 (CUB domain containing protein 1)
- ERRFI1 (ERBB receptor feedback inhibitor 1)
- SIPA1L1 (signal induced proliferation associated 1 like 1)
- TMSB10 (thymosin beta 10)
- ANTXR2 (ANTXR cell adhesion molecule 2)
- ITPR1 (inositol 1,4,5-trisphosphate receptor type 1)
- SEMA3A (semaphorin 3A)
- SPRED2 (sprouty related EVH1 domain containing 2)
- TFPI2 (tissue factor pathway inhibitor 2)
- DCBLD2 (discoidin, CUB and LCCL domain containing 2)
- HSPA5 (heat shock protein family A (Hsp70) member 5)
- ARHGAP5 (Rho GTPase activating protein 5)
- TGM2 (transglutaminase 2)
- TIMP1 (TIMP metallopeptidase inhibitor 1)
- OSMR (oncostatin M receptor)
- PTGS2 (prostaglandin-endoperoxide synthase 2)
- MTSS1 (MTSS I-BAR domain containing 1)
- GLCCI1 (glucocorticoid induced 1)
- RAP1B (RAP1B, member of RAS oncogene family)
- IGFBP3 (insulin like growth factor binding protein 3)
- PCBP2 (poly(rC) binding protein 2)
- AKAP12 (A-kinase anchoring protein 12)
- HMGA1 (high mobility group AT-hook 1)
- NPAS2 (neuronal PAS domain protein 2)
- PAPPA (pappalysin 1)
- HAS2 (hyaluronan synthase 2)
- MCL1 (MCL1 apoptosis regulator, BCL2 family member)
- TBC1D8 (TBC1 domain family member 8)
- ANKRD28 (ankyrin repeat domain 28)
- PSD3 (pleckstrin and Sec7 domain containing 3)
- FAM107B (family with sequence similarity 107 member B)
- DDIT3 (DNA damage inducible transcript 3)
- HSP90B1 (heat shock protein 90 beta family member 1)
- RERE (arginine-glutamic acid dipeptide repeats)
- TFPI (tissue factor pathway inhibitor)
- MACF1 (microtubule actin crosslinking factor 1)
- BLZF1 (basic leucine zipper nuclear factor 1)
- PKM (pyruvate kinase M1/2)
- KMT2E (lysine methyltransferase 2E (inactive))
- GLIS3 (GLIS family zinc finger 3)
- ZSWIM6 (zinc finger SWIM-type containing 6)
- NPC1 (NPC intracellular cholesterol transporter 1)
- GFPT2 (glutamine--fructose-6-phosphate transaminase 2)
- NTN4 (netrin 4)
- NHS (NHS actin remodeling regulator)
- VMP1 (vacuole membrane protein 1)
- CLMP (CXADR like cell adhesion molecule)
- IQGAP1 (IQ motif containing GTPase activating protein 1)
- ARIH1 (ariadne RBR E3 ubiquitin protein ligase 1)
- LOC102724023 (glutamine amidotransferase class 1 domain containing 3B)
- EMP1 (epithelial membrane protein 1)
- SIK3 (SIK family kinase 3)
- ATXN1 (ataxin 1)
- SVIL (supervillin)
- EREG (epiregulin)
- RBMS1 (RNA binding motif single stranded interacting protein 1)
- FBXO11 (F-box protein 11)
- FAM20C (FAM20C golgi associated secretory pathway kinase)
- NUMB (NUMB endocytic adaptor protein)
- PDIA3 (protein disulfide isomerase family A member 3)
- ECE1 (endothelin converting enzyme 1)
- NFKBIZ (NFKB inhibitor zeta)
- ZC3H12C (zinc finger CCCH-type containing 12C)
- TOP1 (DNA topoisomerase I)
- PRG2 (proteoglycan 2, pro eosinophil major basic protein)
- ABL2 (ABL proto-oncogene 2, non-receptor tyrosine kinase)
- RAB7A (RAB7A, member RAS oncogene family)
- VEGFA (vascular endothelial growth factor A)
- DOCK4 (dedicator of cytokinesis 4)

Set: Cobimetinib_NCI-H1792
Cobimetinib perturbation in NCI-H1792 cell line (Tahoe Therapeutics)
